Organism: Homo sapiens
Source: Harmonizome dataset LINCS L1000 CMAP Signatures of Differentially Expressed Genes for Small Molecules
Set type: small molecule perturbation
Association: gene-small molecule associations by differential expression of gene following small molecule perturbation
Measurement: gene expression by L1000 assay

Increased expression (22):
- PLS1 (plastin 1)
- STC1 (stanniocalcin 1)
- IKBKE (inhibitor of nuclear factor kappa B kinase subunit epsilon)
- ADAM10 (ADAM metallopeptidase domain 10)
- ALDH1A2 (aldehyde dehydrogenase 1 family member A2)
- GABRE (gamma-aminobutyric acid type A receptor subunit epsilon)
- MAGEA12 (MAGE family member A12)
- MMP12 (matrix metallopeptidase 12)
- EPHB2 (EPH receptor B2)
- GRAMD4 (GRAM domain containing 4)
- CEACAM5 (CEA cell adhesion molecule 5)
- CRABP1 (cellular retinoic acid binding protein 1)
- NPIPB3 (nuclear pore complex interacting protein family member B3)
- AUTS2 (activator of transcription and developmental regulator AUTS2)
- 1060P11.3
- HDHD5 (haloacid dehalogenase like hydrolase domain containing 5)
- XIST (X inactive specific transcript)
- SLC5A6 (solute carrier family 5 member 6)
- COG7 (component of oligomeric golgi complex 7)
- RARRES1 (retinoic acid receptor responder 1)
- ATP2B4 (ATPase plasma membrane Ca2+ transporting 4)
- SFRP1 (secreted frizzled related protein 1)

Decreased expression (30):
AGT, AKAP7, AKR1C3, ANKRD28, ATP6V0E1, BASP1, BEX1, CYB5A, CYP4B1, DPT, FGFR2, FGFR3, FHL1, GPM6B, GULP1, KDM5D, LRRC17, MS4A1, NDNF, NNMT, OLFM1, PFN2, RPL31, RPS5, SELENOP,
TBC1D9, TXNDC9, UBE2E1, VCAM1, YME1L1

Set: BRD-K11267252_CH5424802_PC3_24_h_0.04_um
